CRCGN014_HEPG2_3H:C10
Homo sapiens, Harmonizome dataset Carcinogenome Chemical Perturbation Carcinogenicity Signatures

maleic hydrazide 39.8 um perturbation at 3 h in HEPG2 (Carcinogenome)

Set type: small molecule perturbation
Association: gene-small molecule perturbation associations by differential expression of gene following small molecule perturbation
Measurement: gene expression by L1000 assay

Increased expression (97):
PPARG, CIAO3, ZNF589, DYNLT3, MYLK, CYCS, CXCL2, C2CD2, GSTZ1, FCHO1, GPD1, AQP7, IKZF1, RRS1, GPATCH8, SAA2, SCRN1, LEP, SFTPB, LHCGR, MAP1LC3C, NSUN5, CIDEC, NALF2, VGLL4,
IL25, PVRIG, PLIN1, ADIPOQ, TUT1, DMTF1, GFRA4, RAG1, KYAT3, OCM2, CASP10, AOC3, FAABTP, CIDEA, FABP4, REM1, SLC27A3, SAMD14, LPAR2, SLC19A3, PRDM14, RNLS, AIPL1, IKBKE, SCYL3,
EPHA3, OR1E1, HOXA2, SEMA3G, RRH, TPD52L2, NOD1, RDH5, VENTX, OR7A10, JADE2, GJA9, A4GNT, SPRED2, GDPD2, PDE1C, SRSF4, KCNE2, CRMP1, NLGN4Y, ITIH5, HCN4, GIMAP5, TMPRSS5, ZKSCAN3,
ZIC3, MYBPC3, AP1B1, KRT32, PRKCE, DYNC2I1, DCAF13, SMYD5, SLC6A5, ZNF507, LGI2, ACAD10, IKZF2, GPR45, UBASH3A, ADAM21, KRT83, TAAR2, TNMD, RPL3, ZNF154, NPY4R2

Decreased expression (24):
ADI1, SLC35F2, ZNF586, PRPF4, PLK1, SLC7A5, ECH1, FASTKD5, PLEKHJ1, WASHC4, MB, NGRN, ZFYVE16, VAT1, QPRT, TTC38, SNX11, ANXA7, GTF2E2, AGO2, RNF139, BAZ2B, TXNDC9, NIP7
